Set: GSE164508 1 V 0 BORTEZOMIB MOUSE
Species: Mus musculus
Database: Enrichr library RummaGEO DrugPerturbations 2025
Study: GSE164508
Set type: genes differentially expressed after treatment with a drug or compound
Resource: https://rummageo.com/

Up-regulated or higher (868):
Ciapin1, Slc5a11, Hspa8, Kansl2, Sap30bp, Ccdc116, Pcdh17, Sema4c, Chek1, Rhbdf2, Tmem39a, Socs6, Lrtm2, Fam133b, Lama5, Tbrg1, Hsp90aa1, Bcl2l14, Pafah1b1, Slc5a9, Zfp202, Sack1g, Pdp1, Rcan1, Tox4,
Mdm2, Ptpn14, Orc2, Zfp770, Prrg4, Zswim6, Dhx40, Rnf115, Ppan, Ascc2, Cltc, Dgke, Ascc3, Mbtps2, Sntb2, Tmem87b, Wdr43, Rasa2, Ccdc120, Riok3, Ndor1, Mapk8, Mpzl3, Zw10, Hmga1,
Ube2q2, Tbce, Cstb, Gorab, Fut2, Fscn2, Cltb, Tax1bp1, Psma5, Ptpn23, Lpin3, Dusp1, Acer2, Mbd1, Pcm1, Slc66a1, Cystm1, Zswim7, Mdn1, Wdr3, Mak16, Gjd3, Rpf1, Emc1, Ccser2, Npm1,
Spmip6, Usp16, Ttc1, Mapre3, Trmt1, Stx3, Srrm4, Psmd6, Psmc3, Mmadhc, Spring1, Abi1, Tead1, Ttbk2, Setd1a, Nsfl1c, Rbm24, Ccdc174, Cyb5r2, Cdk11b, Zwint, Cers6, Cldnd1, Abcc4, Trpm5,
Pkd2l1, Ccl2, Fhad1, Fbxo30, Wdr73, Dnd1, Gtpbp2, METTL2A, Nup62cl, Bin1, Plpp2, Aak1, Abhd13, Eif6, Hspa4l, Utp20, Slc35b3, Smad7, P4ha1, Dusp5, Nos3, Rpl12, Tasor2, Wdr75, Ccdc59,
Trim39, Ddias, Zfp513, Bltp3b, Slc16a6, Ofd1, Ist1, Marchf7, Smox, Psmd12, Psmd4, Qtrt2, Cmas, Braf, Dnase1, Snrnp48, Prpf39, Mef2d, Vcl, Akap14, Pyroxd1, Dis3, Ubxn2a, Hhipl1, Etf1,
Pthlh, Anapc1, Ugp2, Serinc1, Matn4, Arfgap1, Sik1, Alkbh2, Atp6v1h, Gtf2b, Pou2f3, Lrch3, Nrip3, Tgm2, Elf3, Itga6, Dnajc8, Hspa5, Lrrc58, Tacc2, Hsf2, Smarcd3, Fam24a, Ncbp1, Nol10,
Dcp1a, Sestd1, Naif1, Adat2, Naa16, Dusp6, Tsr1, Senp2, Mtdh, Edem3, Ctdp1, Nup160, Pwp2, Dnttip2, Rnase12, Zfp90, Gtse1, Tmx1, Nuak1, Maff, Trak2, Usp14, Pop4, Med15, Dgkd,
Btg3, ZNF23, Eif4e, Ppp2r5b, Bfar, Cdc73, Nip7, Rad18, Luc7l, Ak6, Sgtb, Hmces, Llph, Cfap69, Nop14, Gtf2f2, Fan1, Epha2, Odc1, Bcl11b, Prg4, Glis1, Peak1, U2surp, Hars1,
Msantd7, Iqck, Arhgef5, Limk1, Apc, Bmp8a, Zmat3, Plaur, Kif1a, Upk1a, Cast, Arl2bp, Eif5, Tmem71, Ttll4, Rhot1, Zdhhc13, Faf1, Sstr5, Gnl3, Foxred2, Kdm6b, Lrrc8b, Acot9, Epb41,
Cerk, Cdk5r1, ZNF408, Taf7, Sphk1, Slc22a4, Il1rl2, Gml, Prpf38b, Polr3h, Slf2, Cab39, Naa20, Kif5b, Sfswap, Lin7c, Klhl7, Sqstm1, Tcf12, Chmp4c, Trrap, Nkd2, Numbl, Dus3l, Zcchc10,
Tmem63c, Btc, Tldc2, Mphosph6, Mtmr2, Spindoc, Fndc3b, Myo15a, Dock5, Rsl1d1, Gtf2ird1, Cdca4, Gdf15, Rheb, Ppp2ca, Caml, Prdm15, Mrap, Rock2, Cd93, Txnrd1, Spata31g1, Slc20a1, Camk2g, Slc25a51,
Ehd4, Hsph1, Zc3h12b, Ampd3, Taf1d, Nts, Foxn2, Smg1, Eif2s2, Nop58, Or51e2, Utp18, Ptar1, Smpd4, Haus3, Gpr151, Tnks, Cep192, Polr3e, Sh2d6, Xrn1, Son, Setx, Map3k14, Etv3,
Rab33b, Afg2b, Ddhd1, Tsc22d2, Cep43, Ptk2, Sftpb, Nup153, Mknk1, ZNG1A, Eid3, ZNF180, Baz1a, Clcf1, Dr1, Ddx27, Rnmt, Ddx10, Ighmbp2, Dnm1l, Plin4, Dnaja1, Ino80, Tbc1d23, Cpxm1,
Psat1, Tubb6, Lyve1, Cidec, Riok2, Eaf1, Rmp64, Aebp2, Naa25, Tatdn2, Napb, Ppp2r2d, Rbm3, Ano7, Heatr1, Aqp7, Ankrd53, Fam135a, Rbm25, Ralgapa1, Tpr, Pspc1, Pmm1, Tank, Dctn4,
Sdad1, Brms1, Slc3a2, Tma16, Il23a, Cimip2b, Tmem65, Htr2b, Dnah10, Kctd5, Rab6a, Ctsl, Snrpa1, Tor1b, Pals1, Rnf149, Kdm5a, Rabggtb, Mtnr1b, Tex29, Dnajc5, Unc5b, Tex52, P4ha2, Cirop,
Epn2, Usp15, Cep97, Plaa, Fem1b, Asrgl1, Brd2, Jmjd6, Polr1f, Dcaf10, Ntn5, Ndfip2, Tomm20, Cdc16, Hspd1, Fxr1, Oga, Rlim, Dtx2, Dync1h1, Bod1, Arf6, Asb11, Snrpd1, Nktr,
Pcdh9, Ppp2cb, Tango2, Arl6ip5, Esf1, Arhgap32, P2ry2, Rapgef5, Apoa4, Mapkbp1, Riok1, Polr3f, Klhl11, Prrc2c, Tmem68, Dhx33, Nup93, Sertad1, Synpo, Cbll1, Mtbp, Taf9, Smim3, Fam3b, Setd5,
Supt5, Eif2b3, Akap12, A3galt2, Psmd11, Psmc2, Sertad2, Esd, Tpm4, Impact, Asb6, Huwe1, Dst, Tmem170b, Map4k4, Prpf18, Ctps1, Ipo7, Secisbp2, Psmc1, Mapk6, Cimip4, Ube2o, Ikzf5, Als2cl,
Lrrc59, Apaf1, Setd7, Nucleolin, Atg2a, Rcc1, Abl2, Metap2, Msantd3, Krr1, Spsb1, Thoc1, Naa50, Pgap4, Kcne4, Chpf2, Atad2, Zswim4, Rps27a, Naca, Pinx1, Mybbp1a, Strap, Igsf11, Nfxl1,
Usp37, Dnajc27, Id3, Slc16a8, Agfg1, Nemf, Bco1, Fbxl22, Dppa5a, Pgm1, Muc5b, Rbm27, Yod1, Fam219a, Gtpbp4, Card19, Tnpo1, Casz1, Cmtr2, Ranbp2, Rad17, Pafah1b2, Flvcr1, Tgif1, Sccpdh,
Map1a, Cog3, Morc3, Anxa5, Atosb, Klrg2, Rbm12, Med13, Ednrb, Per1, Ubxn4, Suco, Cyb5r1, Pi4k2b, Piga, Aste1, Prelid3b, Map3k6, Lats1, Mettl6, Gsr, Cul4b, Ktn1, Rbm34, Dyrk3,
Psmd1, Xpot, Clvs2, Tmem214, Nexmif, Relt, Emilin3, Cep120, Cdk12, Zfp653, Gnrh1, Fosl1, Prkrip1, Ints13, Noc3l, Tax1bp3, Tbc1d14, Noazfp, Asmt, Golga7, Tas1r3, Trnt1, Ubr4, Adamts1, Dnajb1,
Hif3a, Acap2, Pwwp3b, Dlgap2, Mospd1, Runx1, Irak2, Usp38, Cpeb1, Exoc5, Id2, Dlg5, Cep126, Tpp2, Plec, Tsr2, Adprs, Zfp516, Plk3, Steap1, Camsap2, Arih2, Grpel1, Hspb1, Tigd3,
Ngf, Armcx5, Sprr1b, Tmem161b, Ufd1, Dhx32, Itga2b, Mtf2, Tprn, Nop56, Kctd3, Atxn7l2, Grwd1, Shc4, Dnaja2, Map1b, Ngdn, Mtmr12, Sltm, Phrf1, Zfand5, Zc2hc1c, Gas2l3, Pdlim7, Efhd2,
Atp6v1d, Cd14, Dennd4c, Slc30a4, Cln8, Psmd8, Haus2, Mast2, Acbd3, Shld3, Zpr1, Eif2b2, Klf6, Fyb2, Iqcb1, Usp3, Trmt61a, Iqgap1, Kctd9, Gnl2, Gtf2a2, Coq8b, Copb1, Osbpl10, Pgs1,
Slc7a6os, B3galt9, Ydjc, Nid1, Hbegf, Phf1, Csgalnact2, Lrrc9, Kpna1, Cldn14, Gprc5a, Ercc8, Mcm6, Syne3, Cenpt, Uchl1, Vps50, Ascl3, Micall1, Irak3, Hirip3, Metap1, Ubxn2b, Ddr1, Sbno2,
Wipi2, Sgms1, Slmap, Ier3, Slc9a8, Brpf1, Klf10, Rbsn, Pierce1, Fam110c, Utp25, Zfr, Trip11, Btaf1, Taf1a, Psmc4, Brix1, Ubxn8, Dnttip1, Ube2i, Slc25a28, Hivep1, Psmd7, Slc10a6, Bdp1,
Insl6, Hif1a, Oxct2a, Cabin1, Thbd, Fip1l1, Krt8, Adss2, Pelo, Ddx3x, Ppfibp1, Igsf5, Mmp24, Abr, Anxa7, Mmp12, Eif4e2, Nsmaf, Lyset, Sde2, Ccdc13, Slc41a3, Adpgk, Tmprss2, Csnk1g3,
Ykt6, Lysmd2, Bpnt2, Golga4, Kdm6a, Mafk, Cdcp1, Clcn3, Inhbb, Pprc1, Mthfd1l, Hyal3, Frmd3, Slc39a6, Artn, Fhip1b, Slc6a8, Sh3bp2, Ube2k, Fbxw2, Golt1b, Gfpt1, Irx2, Kctd6, Pkd1,
Prkab2, Nudt15, Kcmf1, Hecw2, Tes, Tmem82, Nmd3, Nol8, Uba2, Hhipl2, Trmt10c, Apbb3, P3h1, Dusp16, Stk10, Ercc6, Smarca5, Ccdc186, ZNF597, Cdc25a, Api5, Dhx37, Med10, Osmr, Pla2g4f,
Lrrc49, Gzmm, Dnajb9, Krt24, Nefm, Ms4a15, Lin54, Urb1, Haus6, Lsm8, Bet1l, Zfand2a, Urm1, Farsa, Alkbh1, Tnfrsf12a, Slx4, Cttn, Ptprn, Utp14a, Prps1, Smg5, Frs2, Itgav, Arg2,
Fmnl2, Trpc5os, Myo9b, Dhx15, Sstr4, Cimap2, Ice1, Gab2, Lrif1, Phf10, Dgkh, KIAA1217, Hnrnpa1, Txnl1, Zbtb35, Sacs, Larp4, Myo16, Rcn2, Tbk1, Pla2g10, Kpna4, Serpine1, Ippk, Hapstr1,
Lsg1, Ttll7, Nrip2, Gpatch1, Kif5a, Wfdc3, S100a11, Xpo4, Sdcbp2, Ark2n, Krt18, Ddx52, Chmp2b, Ftsj3, Zc3h12c, Pwp1, Arfip1, Guca2a, Dcaf13, Fpgt, Gucy2d, Blzf1, Tigar, Pde12, Ubap1l,
Srxn1, Mysm1, Btbd10, Prss56, Jade3, Btbd19, Gps2, Gcm2, Fxr2, Mphosph10, Lrp8, Zfp746, Zrsr2, Cep170, Nif3l1, Lcor, Gtf2h1

Down-regulated or lower (636):
Nudt22, Lonp2, Atp5pf, Glo1, Arl4d, Tmem25, Hal, Gpsm2, Wdr86, Pcdha6, Nudt7, Gtf2i, Myl9, Ntpcr, Rin2, Stard4, Lgr5, Tmco1, L3hypdh, Hsbp1l1, Ganc, Enpp5, Ccn4, Uqcc6, Etnppl,
Zcchc24, Adamts7, Gatd1, Nxt2, Zfp467, Dnajc19, Nab2, Lrit1, Dctpp1, Dpysl2, Vmac, Tert, Dtx3l, Dpys, Slc44a1, Crot, Rnf133, Fads6, Irf5, Ehd3, Nthl1, Ppp1r9b, Adck5, Tdrkh, Amacr,
Bcat2, Cant1, Stat1, Cmtm7, Cyb5rl, Acly, Gngt1, Lpl, Dnaaf9, Aldh8a1, Baat, Mcee, Mettl23, Ptpn3, Nudt2, Cdh2, Zranb3, Nrep, Zfp667, Notum, Magix, Ctdsp1, Lst1, Wdr81, Ndufb3,
Myct1, Arap1, Arhgef10l, Hibadh, H3-3A, Cox20, Prxl2b, Celsr1, Mccc2, Ido2, SLC35E2B, Inhba, Jaml, Tjp3, Gpat2, Ptgs1, DEFB136, Rtn4rl1, Sorbs3, Pcbd2, Cebpzos, Enho, Kat2b, Haghl, C1rl,
Spata22, Prss8, Col3a1, Bhmt2, Ddo, Paxx, Ndufc1, Tmtc4, Ckb, Nme4, Adgre1, Sdhaf1, Lima1, Abcb10, Cela1, Mpzl2, Atosa, Brca2, Lrriq3, Drc1, Asic1, Abat, Ak4, Psen2, Rad51d,
Klf15, Crip2, Nudt6, Jchain, Pcmtd1, Fn3k, Dnph1, Tmsb10, Ptgr2, Wnt5b, Atp13a5, Zer1, Ptpn6, Cebpe, Bank1, Ccdc141, Brd3, P2ry4, Slc2a9, H3c13, Pdk1, Hint3, Parp12, Spata2l, Rigi,
Mrps16, Lcp2, Pld4, Onecut1, Prss36, Atat1, P2ry12, Miip, Nadk2, Fam81a, Abcd3, Il11ra1, Tyrobp, Adipor2, Acp6, Pdia5, Gpsm3, Mlxipl, Tmem223, Tsc22d3, Bbox1, Acp3, G6pc1, Slc25a34, Kmo,
Mrpl12, Fam149a, Olfm3, Lin7a, Klf12, Pbx2, Sirt5, Bad, Alkbh7, Pla2g15, Abhd18, Cecr2, Sftpd, Psme2, Aasdh, Pif1, Cyba, Vamp5, Ca5b, Olfml1, Lamp2, Rnf112, Irf9, Fkbp11, Shank2,
Axl, Plscr2, Epm2a, Smim1, Hdac10, Slc26a4, Qprt, Nfib, Prox1, Gsdmd, Ei24, Smarcd2, D2hgdh, Zmat1, Ppp1r3c, Ppm1m, Abcc6, Lage3, Fmc1, Cimap1b, Sh3glb2, Erg28, Ptgr3, Kmt5c, Tmem260,
Hopx, Cdc14b, Pcbd1, Dhtkd1, Pop5, Pgap2, Sptbn2, Cfap126, Pds5b, Paox, Ocln, Serf2, Cyb5b, Six5, Acbd5, Sec14l2, C3ar1, Cldn3, Pth1r, Mgme1, Otc, Rnase13, Pou2af2, Timeless, Hmgcs1,
Dhx58, Hebp1, Nudt16, Sephs2, Mypop, Prkd3, Pkhd1, Gpr179, Mgmt, Leap2, Gprasp3, Lactb, Gjc2, Shmt1, Hao1, Rbm20, Smim19, Mrps24, SLX1A, Sort1, Bcl9l, Galt, Dnai1, Slc67a2, N4bp2l1,
Lrrc56, Prtn3, Tmem63b, Kynu, Cnot8, Ggcx, Tln2, Dpy19l1, Ephb4, Tmem205, Pde7b, Mien1, Hapln1, Actl9, Kcnn2, Gpr12, Pecr, Tmem175, Cbx8, Slc44a3, Smco4, Mycbp, Elovl6, Atp5f1e, Pdcd4,
Syt1, Mast3, Efna3, Adap1, Asb18, Sigmar1, Marveld1, Nwd2, Adam11, Sct, Rab3il1, Apoc4, Srd5a1, Nid2, Ptprd, Nfasc, Abca9, Tcf7l2, Ift140, Smim10l1, H2az2, Gsap, Ctsc, Trmt2b, Nsun7,
Sc5d, Tzmp1, Clpx, Prps2, Dhrs3, Arl3, Fxyd1, Lrp1, Nadsyn1, Qdpr, Nr0b2, Ppp1r9a, Camkk2, Usp18, Alg10, Mmaa, Rbl2, Smim13, Hmgcs2, Rufy3, Fyco1, Ly86, Cradd, Arhgap19, Col5a2, Zc3h12d,
Cacna2d3, Kifc3, Limd2, Ppm1k, Tmie, Cenpx, Mmab, Rtp3, Fahd1, Mgam, Tpk1, Dlg3, Sdhaf4, Dpf3, Parp9, Calhm6, Smlr1, Odad3, Arf5, Clic3, Arhgap29, Mmd, Dbi, Epb41l4b, Nectin3,
Nr2f2, Inca1, Idh1, Isoc1, Pcmtd2, Ggact, Thra, Slc25a23, Cd72, Tnfaip8l1, C2cd4d, Mip, Casp9, Lrit2, Septin4, Kcp, Atp11a, Micos13, Tfb1m, Pyroxd2, Tesk2, Bok, Fpgs, Polg2, Reps2,
Lmntd2, Camk2n1, Vmo1, Anp32a, Bpgm, Stra8, Lgr4, Tmem141, Nemp1, Igf2bp1, Sult1b1, Gtf3a, Syce3, ZNF707, Cpsf4l, Pnkd, Arrdc3, Arhgap9, Sec61b, Agxt2, Rtp4, Cyp7a1, Mylk, Slc29a1, Rmnd1,
Cgn, Dixdc1, Gpr84, Abhd14a, Tmem254, Mylk3, Nars2, Hnf1b, Rassf7, Nbeal2, Syp, Gzmb, Anapc13, Lcn12, Pank1, N4bp2, Cldn1, Zfp879, Sh3bp5, Pfkfb1, Slc25a21, Neurl2, Zfand1, Fndc5, Pld1,
Pdf, Nmral1, B4galnt3, Zbtb14, Tppp, Zfyve21, Tcf19, Nxpe2, Rab17, Tbccd1, Apoo, Tuba8, Coq2, Slamf8, Slc33a1, Tiam2, Dnajc4, Gale, Fam47e, Sebox, Acp2, Tmem150a, Slamf9, Fbxl20, Dpm3,
Acat1, Anks4b, Ndufs5, Sirpa, Nfia, Batf3, Idi1, Acot13, Syce2, Myorg, Naa80, Gnat2, Sema4g, Gja10, Unc93b1, FCGR1A, Pnpla7, Msmo1, Rnase6, Rab29, Ndrg3, Pdpr, Fam50b, Arhgef9, Narf,
Ifih1, Lap3, Tfpi2, Nr5a2, Pstpip2, Gpam, IFI27L2, Cib2, Psmb9, Pilra, Tlcd3a, Csk, Prkcq, Fras1, Fasn, Mpv17l, Ncald, Paqr9, Tnfsf10, Hyal1, Dusp12, Erich3, Tlcd1, Oxct1, Dhdh,
Cnp, C1qc, Tedc2, Maml3, Ror1, Grb7, Prkra, Ccl27a, Ppib, Plekhf1, Slc31a1, Nipsnap1, Pyurf, Etfb, Rhobtb3, Cdkl4, Atp5me, Cacna1s, Musk, Erc2, SERHL2, Coq9, Ghrl, Lyl1, Itgal,
Proser2, Oxnad1, Deptor, Hjv, Col15a1, Sh3bgrl, Sox5, Tmem221, Camk1d, Hyal4, Zhx3, Tpmt, Wdr90, Smagp, Prrg1, Gabrb3, Lsm6, Ly6e, Esrp2, Atp8b1, Hdac9, Nme3, Lypla1, Clec4f, Serpina10,
Psmb8, Rwdd3, Apip, Oxld1, Gcgr, Chac2, Nit2, Klf1, Amdhd1, Cxcl12, Gpr137, Parp14, Trpc7, Zfp750, Kyat1, Phyhd1, Acmsd, Suox, Tceal5, Tmem218, H2ac25, Macrod2, Mdp1, Pde9a, Abcb11,
Ube2u, Grtp1, Wbp1, Mrpl34, Erbb3, Spc24, B3galt1, Vwce, Hykk, Emc9, Rbbp9, Tbc1d32, Ndufa13, Madd, Nodal, Ahr, Ociad2, Sdr9c7, Echdc3, Wfdc1, Cdin1, Plxnb1, Bco2, Ebpl, Adh4,
Adra1b, Tmem176a, Acadsb, Syne1, Rnf214, Npr1, ZNF444, Rab3a, Ypel3, Siglec1
